Organism: Homo sapiens
Source: Harmonizome dataset LINCS L1000 CMAP Chemical Perturbation Consensus Signatures
Set type: small molecule perturbation
Association: gene-small molecule associations by differential expression of gene following small molecule perturbation
Measurement: gene expression by L1000 assay

Increased expression (217):
IL1RAP, NOX4, SRRD, MGAT4A, BLM, MAPK10, EPCIP, ATG16L1, ABCB7, CPE, SPATA6, PARP8, LGALS3, G3BP2, RNGTT, ZCCHC2, GRIA4, ADORA3, CD86, RPL23AP7, POLR1D, TREM2, EFR3A, TCP10L, XYLT1,
KCNJ16, SOCS6, C1orf54, HCRTR2, LMOD1, KPNA5, UQCR10, NUDT7, LINC02249, SMURF2, SPRING1, M6PR, PIN4, CCNT1, ZNF292, TXN2, CSF1R, SHROOM2, CTSW, TRIM23, AMD1, RITA1, KARS1, DCAF13, VASH1,
CCL5, RPS28, EOLA2, RLIG1, FGD6, PRKCA, IFIT5, DDO, PREPL, WWOX, SHQ1, ALOX5AP, PMFBP1, LDLRAD4, RIN2, TXLNG, ACTG2, IGBP1, GPR65, ACP6, CNGA3, PTTG1, PDLIM3, COL8A2, BBX,
NPY, RP2, GABRB1, CAMP, MAP4K3, ODAM, LIFR, TPCN1, CYBB, DDIT3, GNA12, CROT, USP18, TLR1, PDGFRL, SLC25A12, TRAPPC4, SCLY, PRKACG, TNFRSF11A, NR3C2, KCTD3, CLCN4, SOBP, ZBED8,
CNN1, SLC45A2, NUSAP1, PIK3R1, C1orf21, SAMD4A, ZCCHC4, CPVL, HMMR, MYL1, TARP, LONRF3, MATCAP2, ADAP2, PPARGC1A, EOLA1, NBEA, PDE5A, ALK, PTEN, KIF20B, TEX15, LPAR6, BCL7A, EIF1AX,
MRPL40, KIF4A, JUP, UBR7, INPP5K, MPHOSPH9, NR2F1, DPF3, OR1F1, ERCC6L, DNM1L, KAT2B, SLCO1C1, MTMR9, ATP1B2, TYROBP, DGKI, SETD3, CSTF2, ZNF254, TAS2R4, TAS2R10, STAC, ATP5MJ, ETF1,
MAP3K13, BTBD1, RABGAP1L, COQ7, MAPK1, SLAMF8, SPACA1, MSR1, FYB1, EFNB2, TFB1M, SYNCRIP, COX11, ZC2HC1C, TAAR3P, RSAD2, SMS, LRRN3, LRCH1, TTC38, PUM2, POU3F2, DMD, CDC27, TGFA,
BCKDHB, NKAPD1, PRKRIP1, RORA, ISG15, SCAF4, GPRASP1, TTI2, BRINP1, SNCA, SYNJ1, CTNND2, ZFX, ISCA1, FGF14, ITGAM, CCDC88A, SLC16A6, PKDREJ, KCNIP1, TMEM135, CREBL2, HOXD13, SLC1A1, EFHD2,
RBL2, ALG6, SH3BGRL, CD163, CCDC6, NKRF, TRIM24, OAS1, SASH3, MYL4, G6PC2, CXCL10, GPR32, PLN, IGSF1, DSCR4, APBA2

Decreased expression (207):
RBM6, MEST, CLASRP, LAX1, PHACTR4, CYP2D7, PRPF31, GANAB, RBM5, EPS8L2, TCP11L1, ERBB3, ABCF1, SIGMAR1, PSMC3, MAL, GTF2H4, COG4, KLC2, PTK7, NUCB2, CR1, KLF6, CTCF, CLK2,
IVNS1ABP, SLC22A7, FUT1, SNED1, SMARCC1, SETDB1, PHF24, TSEN34, SERPINE1, HSP90AB1, CBS, IRF4, GP6, SRRM2, CCS, BRD7, SRSF4, FKBP2, PSMD5, RING1, GDF10, C14orf93, IL2, PGGHG, PTGIR,
NDST1, TRO, ANGPTL8, CTSD, EML2, PLEKHA6, DMC1, SLAMF7, SHMT2, CFHR5, SLC26A6, CTC1, RBM4, HSP90B1, PCSK6, POU2AF1, CAMTA2, FETUB, CDK5RAP2, HMGCL, MAP3K12, STAT3, EYA2, AVEN, SMG9,
H2BC9, RPL3, LUC7L, PDYN, SHC1, ADCY3, ARHGEF11, STAT2, ARTN, RPS20, TTPAL, SERPINA10, OTOF, DDAH2, PLXNB1, CYTH2, CBX1, PDAP1, LMNB1, SEC62, SPCS3, PRRG3, DAPP1, SEMA3C, ZNF324B,
ALPL, GABPB1, PEA15, TSC22D1, RGL2, MYBBP1A, LRFN3, PPID, FCRL2, SOX4, ZC3H13, EFCAB14, ATG3, RRBP1, MXD1, LDLR, VGLL3, F9, ALPP, ERF, SSTR4, DHX38, IL23A, GNPDA1, ATN1,
ELL, SKAP1, STAMBPL1, PTPN14, PON1, DSG3, CBLC, MAST1, RARG, CES1, KCNG2, FKRP, HNRNPH3, SLC35C1, C8B, RCC1, SEC14L1, CALR, DHX34, SP140, BCL2L10, P3H3, PIM2, GALT, SEMA3B,
NUDC, TSR1, HCG9, CETN3, BAAT, NOTCH1, GOLGA2, SLPI, PODNL1, MECOM, KRT81, DLX5, FXYD3, FMNL1, PRKACA, TNFAIP1, CTNNA1, PPP6R2, SLC4A10, SLC35H1, FASN, STMN3, HNRNPDL, PRSS12, NBEAL2,
IGFBP4, FNBP4, AANAT, RFX3, KDELR1, MZB1, VCPKMT, TFAP2A, ITPR3, GSTA1, PTMS, SAGE1, SENP3, SELL, ABCA6, AGPAT2, PLCB2, EMP1, CYP4F11, CBX2, WNT5B, ZNF814, OGFOD3, SFTPD, RNF208,
PAX1, PTH2R, CAPNS1, F11, ST3GAL2, PBX2P1, SPOUT1

Gene list: BRD-K34524418
